Organism: Homo sapiens
Source: Enrichr library LINCS L1000 Chem Pert
Set type: genes differentially expressed after treatment with a drug or compound
Resource: https://clue.io/

Up-regulated or higher (121):
CDX1, NOTCH1, CEP76, GABRB3, CACNG5, MAIP1, CDH3, ITPR1, SORBS3, ATP6V1C1, DTL, DBP, PAN2, C5, C11ORF48, MVB12B, HSD17B11, DYNC2LI1, PAX4, CA14, RFC2, MNAT1, BMP3, TCERG1, FAM149B1,
FOXC2, DNAH9, ASRGL1, DBH, FDFT1, BTBD2, ARHGEF3, ELAVL1, COIL, BAHCC1, SH3BP5, EDEM3, CAPRIN1, DDX18, BCR, KIF5C, STUM, CACNG4, AP2S1, CPD, RAC2, FBXL12, GPR22, TIMM13, RRP8,
INTS3, DCAF10, PTK2B, ACSF2, NFATC3, AK2, FAM153A, ADRA2A, UBQLN2, NALF1, RBM15B, HOMER2, ASGR2, EPS8L1, ANP32A, PLCE1, UNC93B1, CCDC22, VWA7, COL1A1, C6orf62, GREM2, TRIM13, LOXL3, EHD2,
FERRY3, CARMIL1, BCAT2, ATP11A, EPOR, APOE, ADCY2, ARHGAP25, ESR1, COX16, DRD2, CCR9, NOP14-AS1, ABCC2, PSMD6, PPARG, GRID2, JUN, BCL10, ADH5, HLF, LSM14A, ARID5A, HNF4G, NOS3,
ADRA2B, SYK, ARID5B, FBXO9, CHRNA9, APEH, COL8A2, CDHR1, CLDN7, ATP2B1, HTR3A, DGCR11, C2CD5, JPT2, CCL25, EMC7, SNCA, APOBEC3G, CYTH1, HEMK1, ERLIN1

Down-regulated or lower (44):
NR0B2, NRIP3, IDH1, ATP8B2, TNFRSF4, CDC42, FBXW4P1, AGER, ANAPC5, SNTB2, NR0B1, SEC61A2, PLCB3, PCM1, OXCT1, GOLGB1, ERCC5, CDC16, BHMT2, DOCK2, PGRMC1, CYP2E1, CTSD, NUP210, FGFR3,
LINC01565, DBI, ALDOA, CLEC1B, CALM1, CCL22, GFI1B, GOLPH3, EGFR, ITSN1, CDV3, NOSIP, HSPA1A, KCNJ14, KCNJ13, PCLAF, FOXM1, CIB2, YRDC

Gene set: CPC006 HT29 6H-chr 2797-80.0
